Organism: Mus musculus
Source: Enrichr library HDSigDB Mouse 2021
Set type: gene signatures collected for Huntington's disease research
Resource: https://www.hdinhd.org/

Genes (162):
Ace2, Acsl4, Actc1, Adcy8, Adm, Adra1a, Aggf1, Ambp, Amotl1, Apoa2, Aqp4, Asph, Atf7, Calb1, Calcr, Casp8, Cat, Ccdc125, Ccdc141, Cck, Ccl26, Cdh6, Cdkn2b, Cenpx, Cer1,
Cflar, Cnn1, Cnr1, Cnrip1, Coch, Col6a3, Comt, Cox7a1, Csrp1, Cthrc1, Cytl1, Cyyr1, Dact1, Ddr2, Dnaja4, Dnm3, Dusp3, Echdc3, Egr3, Eif4g1, F10, Fcho2, Fkbp11, Folr1, Gcnt4,
Gjd2, Glt1d1, Gna12, Golgb1, Gpkow, Gpr37, Gria1, Has2, Henmt1, Ica1l, Id2, Id4, Izumo2, Jade1, Jrk, Khdrbs3, Klhl34, Layn, Lcp1, Lefty1, Lefty2, Lims2, Lpl, Lrfn5, Lrrc61,
Lyn, Me1, Med12l, Meg3, Mme, Mtfp1, Myh14, Myl4, Myl7, Naa20, Naaladl1, Nagk, Nectin4, Nedd9, Nppb, Nr5a2, Ogdh, P2ry1, Pard3b, Pde4b, Pdgfb, Pdp1, Phf20, Pid1, Pitx2,
Plek2, Plk2, Pon3, Prkar1b, Prom2, Prss21, Prss3l, Ptges2, Rab17, Rab20, Rarres2, Rbbp5, Rbm11, Rgn, Rgs9, S100a6, Sertad4, Sh3bgr, Slc16a10, Slc1a5, Slc30a3, Slc7a1, Slc7a14, Slc7a5, Socs3,
Sox30, Spata13, Spock1, Stac, Stc2, Suclg2, Syt3, Sytl2, Taf15, Tagln3, Tbc1d15, Tek, Tfap2a, Tff1, Tfpi, Tfpi2, Thbs1, Thumpd3, Tmem171, Tnfrsf8, Tnik, Tnnc1, Tnnt2, Tpk1, Trim35,
Try5, Tspyl5, Ttc39c, Twist1, Txnrd2, Upp1, Vsnl1, Vwa1, Wwtr1, Zfp41, Zfp42, Zfp57

Set: Genes Down-Regulated In Expression In Genetically Corrected HD iPSCs Vs Precursor Cells GSE37547
Study: GSE37547
